Set: RBM39
Species: Homo sapiens
Database: Harmonizome dataset CM4AI KOLF21J CRISPRi Gene Perturbation Atlas
Description: RNA binding motif protein 39. This gene encodes a member of the U2AF65 family of proteins. The encoded protein is found in the nucleus, where it co-localizes with core spliceosomal proteins. It has been shown to play a role in both steroid hormone receptor-mediated transcription and alternative splicing, and it is also a transcriptional coregulator of the viral oncoprotein v-Rel. Multiple transcript variants have been observed for this gene. A related pseudogene has been identified on chromosome X. [provided by RefSeq, Aug 2011] (NCBI Entrez Gene Database, 9584)
Set type: gene perturbation
Association: gene-gene perturbation associations by differential expression of gene A following perturbation of gene B
Measurement: gene expression by RNA-seq

Increased expression (318):
KREMEN2, CIITA, GPR20, FBXO4, SLC23A1, HCRTR2, ZNF792, ARSI, BHLHE40, PTGER3, PTGER4, ZNF554, HCST, ZSCAN20, NLRP10, LBP, NFAM1, SULT1A4, SLC16A11, ZFP57, RAX, HORMAD1, RUNDC3A, ERN2, RASSF10,
C8orf48, SH2D7, PTAFR, CCL5, CORT, CSTL1, C6orf58, PRLR, RPS6KA4, TTLL8, MIXL1, FGF4, TWIST2, EBI3, RBP5, KRTAP13-4, ALDH1A1, ADAMTS18, CD37, RDH16, PITX1, CORIN, NRG4, ICAM2, DDX53,
ATAD3C, ZNF34, C16orf86, MEIKIN, MUC21, FAM216B, ATOH1, ATOH7, PRDM16, CLEC14A, HMX2, MYL6, EVPL, HES2, IL18R1, FAM9C, PSTPIP1, IYD, SMIM47, ZNF524, PNLIPRP1, TAF9B, PDF, TBC1D3L, C20orf203,
SLC1A2, GRID1, MASP2, LOC114841035, DOK3, HTR3E, MS4A3, TUBA4B, ROPN1B, YPEL4, SAPCD1, MAP3K4-AS1, SPMIP8, H3C13, PVALEF, C20orf204, RTL5, PIERCE2, MATCAP2, DNAI7, VEGFD, CPHXL2, SMIM36, H1-6, RAG1,
CNGA4, ABCB11, NOXA1, CCDC13, SCRG1, LBHD1, PLCXD3, FPR1, USH1G, SLC22A14, KLHL34, TSSK6, HRH4, UPK3B, IL4I1, ABCC3, CD96, LCAT, TNFRSF18, VASH1, GPR87, GPR85, PLEK2, PABPC1L2B, C3,
PGLYRP1, CELA2A, CCR4, MYOC, PRR19, ESR1, SLC9A3, TLR5, S1PR5, USP26, CPZ, FNDC5, CTSS, PENK, MYO15A, OR56A1, NLRC3, HDAC11, TRIM7, GPR12, XIRP2, LYG2, OCA2, CCDC154, TBPL2,
MOG, RGS8, PMP2, LRRC32, GNMT, FICD, MBOAT4, EBF4, CLEC4A, BCL2L10, C11orf91, TPPP2, ANKRD61, EPHA10, PCDHGA1, HLA-DQA1, CWH43, IFITM5, MDGA1, MUC15, MUC16, GRIN3A, MUC19, IL19, FIBIN,
SNX31, HSPA1L, DCLK2, TCIRG1, NPHS2, HTR1E, RBM20, EPHA3, HSD17B2, ZC3H12D, FGR, USP35, GRIN3B, LPA, AGBL4, PTPN7, C17orf100, TMEM45B, KCNH6, GALNT15, TRPM1, CHAD, FKBP1C, GBX2, PPP1R3D,
NLRP7, ANGPTL4, ITGAD, SCTR, LRRC24, MEIOB, OR51I2, SOX30, TNMD, TMEM213, CCDC170, DDIT3, MEIS2, PXT1, HSPB8, KCTD19, HSPB2, SLC25A34, ALDH3A1, HHAT, ALOX15B, TBC1D26, KANK4, GPHA2, WDR72,
TMEM187, STMND1, FLRT3, MST1, RAPGEF3, INSL6, CEACAM16, LIMS2, POTEJ, PAQR9, DEK, RBMS1, ST8SIA2, RPS3A, COL2A1, WBP2, UBTD2, CYB5R4, PXN, HJURP, EPHB6, ALG8, DOK6, PTMA, SCART1,
NOS2, KIF9, FCHO1, B3GALT5, PIEZO1, C3orf49, RASGRP4, CCNDBP1, RAPGEFL1, ZYG11A, AHSP, C16orf46, VCL, S100A6, HMMR, ARHGEF33, FAM194C, ARHGEF40, DNAAF11, FAM53A, SLC2A4, PKD2L2, MSRB3, CIMAP3, HEMK1,
SYP, SPATA17, NID2, HNRNPA1L2, LRRC7, CSRNP1, ZNF816, PMM1, FAM43A, PAQR3, HDAC2, RIPPLY3, MATN2, CCDC102A, HNRNPLL, TPP2, KRTCAP2, ATP5MF, FTSJ3, TMSB4X, EIF5B, BST2, CNPY3, NMB, RPL39,
UBE3C, RPS18, FSD1, NAXD, TCEAL9, POU6F2, TRIM62, KDM2B, AGAP4, NOL8, ZMYM5, CHN1, IDO1, LONRF1, CEP170B, SEMA4G, PYGO1, SPATA6L

Decreased expression (147):
C8orf58, OVCH2, GSTM3, GCC1, PARP12, WDR5B, HPGD, CA4, VAMP5, ASNS, DNAH3, ANKRD35, TIMP4, F13A1, CLPSL2, IL18BP, KHK, NLRX1, RTP1, FAM156A, EPS8L2, CYTIP, STYK1, BCDIN3D, BEST4,
SPMIP2, CAPN3, MYOCOS, MARCHF3, SHLD3, CLDN1, RIT2, ADAM32, EXO5, SLC26A8, GIP, CDH6, CARD14, SPOCK2, ZNF283, DRC10, GCNT7, TRPC4AP, CAMTA2, TIGD6, APOBEC2, SH2D4B, SIRPA, PLEKHN1, KLK14,
RGS2, ABHD12B, CALY, C19orf18, ARHGAP24, SPRYD3, PATL2, FRRS1L, TMEM87A, SBNO2, SLC43A3, SCAND3, STK11IP, SNX32, AGMO, CUL7, TPGS1, ARK2C, ZC3H12C, ZKSCAN8, PER3, CRAT, PHF13, POM121C, ZNF430,
SIPA1, SESN1, BCL9, RRP9, THBS2, PKD1L2, GDPD2, TNNT2, INTS6L, HMGA1, APOLTP, DRC8, TXNRD3, SLC5A12, PRKAB1, GTF2H1, SLC12A9, PSMB3, BCL2L13, WDR24, ADGRF3, ST8SIA1, TMEM35A, KDM8, ABLIM2,
AKAP12, RNF215, NCBP1, PRPF4, SKA2, GK, PCNX1, SPECC1, SNTG2, MRM2, PLEKHG2, NPR1, TNFRSF25, FRMPD3, AK7, UCK2, GRN, IVD, MED14, FGF11, APPL1, ANKEF1, REPS1, ORAI1, ANTXR2,
ATP2B1, SNAPC2, LARGE1, VDAC2, CACNA1D, EXD3, MROH9, MME, IER2, ERCC6, TUBGCP4, LPAR2, EGLN1, MATCAP1, MIB2, GRIK1, CCDC150, SUPT16H, TUBGCP3, RBMX2, NIT1, PRKD3
